Organism: Mus musculus (genes given as human orthologs)
Source: ChEA3 benchmark signatures
Content: genes that go up after a single transcription factor is knocked out, knocked down or overexpressed (GEO study)

Genes (408):
ABCE1, ACP5, ACSL5, ADAM8, ADI1, ADIG, ADIPOQ, ADPGK, ADRB3, ADSL, AFG2A, AK4, ALAS2, ALOX15, AMY1A, ANKRD28, ANP32B, ANXA1, ANXA2, APBB1IP, APEX1, ARHGEF3, B2M, B4GALNT1, BCAP29,
BCL6, BHLHE40, BID, BMI1, BZW1, BZW2, C3, C4A, CARM1, CASP1, CASP4, CAVIN2, CCDC80, CCL2, CCL5, CCL7, CCR1, CCT8, CD14, CD19, CD22, CD302, CD48, CD52, CD53,
CD55, CD5L, CD72, CD74, CD79B, CD8B, CDCA7, CDK18, CDO1, CDV3, CEBPB, CEBPD, CEBPZ, CEL, CELA1, CELA2A, CFD, CFH, CFP, CH25H, CHPT1, CIDEC, CINP, CIPC, CLCA1,
CLEC3B, CLEC4D, CLIC1, CLIC4, CLIP4, CLPS, CLU, COCH, CP, CREG1, CRTAP, CSE1L, CSF1, CSTF2, CTRB1, CTRL, CTSE, CTSH, CTSS, CUZD1, CXCL1, CXCL12, CXCL13, CXCL2, CXCL5,
CYP1B1, CYP2E1, CYTIP, DBI, DCN, DDHD2, DDX51, DMBT1, DNAAF10, DNAJC2, DNTTIP2, DOCK2, DOCK5, DUSP1, EBNA1BP2, EGLN1, EGR2, EIF1, EIF2S1, EIF3A, EIF4EBP1, ELOVL6, ELP2, EMP1, ENTPD1,
ERH, ERRFI1, EVI2A, EZR, F3, F5, FABP4, FAS, FASN, FASTKD5, FCF1, FCGR2B, FKBP5, FN1, FNBP4, FXYD5, GADD45B, GBP2, GCLC, GFPT2, GGCT, GGH, GMFG, GMIP, GNG10,
GNG5, GNPNAT1, GPAM, GPS1, GSN, GSTP1, GTPBP4, GUSB, H3-3B, HAS1, HCK, HDC, HEPH, HES6, HMGB1, HNRNPR, HP, HTRA1, ICAM1, ID2, IER2, IER3, IFI30, IFRD1, IFRD2,
IGHG3, IGKC, IGKJ1, IGLC2, IL15RA, IL1B, IL1RN, IL6, IL7R, IMP3, IPO7, IRF8, ISYNA1, ITGB2, ITM2A, JOSD1, JPT1, KCTD10, KCTD12, KLF6, KLK1, KPNA2, LAS1L, LCP2, LDHA,
LGALS1, LGALS3, LILRB1, LILRB4, LITAF, LMO4, LPL, LRG1, LRRC58, LRRC8A, LRRFIP1, LSM7, LSP1, LTB, LY86, MAP3K6, MARCKSL1, MAT2A, MAX, MCOLN2, MGST1, MNDA, MRC1, MRPS15, MRPS26,
MSN, MT1A, MTHFS, MXI1, MYC, NAMPT, NAPSA, NCBP1, NCF2, NCF4, NEFH, NFE2L2, NHP2, NIFK, NIP7, NOCT, NOP16, NOP2, NOP56, NPM1, NR1D1, NR1I3, NR1I4, NSUN2, NUP54,
NUP85, NUPR1, ORM1, OSMR, OTUD4, PAK1IP1, PCNA, PDK1, PDPN, PES1, PHB2, PHLDA1, PHTF2, PIM3, PLA2G7, PLAC8, PLBD1, PLIN4, PLPP3, PNLIPRP1, PNLIPRP2, PNO1, PNP, POLR1E, POLR2E,
PON1, PPAN, PPARG, PPIC, PPRC1, PROCR, PRSS2, PRSS3P1, PSAT1, PSME3, PSMG2, PTCD3, PTDSS1, PTGER4, PTGIS, PTP4A1, PTPN13, PTPN22, PTX3, RAC2, RAN, RARRES2, RASA3, RASSF5, RCAN1,
REG3A, REG3G, RETREG1, RGCC, RGS2, RIPOR2, RNASE1, RNASEH1, RORC, RRP12, RRP1B, RRS1, S100A6, S100A8, S100A9, SAA3P, SELP, SELPLG, SEPTIN7, SERINC3, SERPINB2, SERPINE1, SERPING1, SETD6, SF3B6,
SH3BGRL, SINHCAF, SLC10A6, SLC11A1, SLC16A1, SLC19A1, SLC1A5, SLC20A1, SLC29A2, SLC37A4, SLC39A8, SLC6A15, SLC71A1, SLPI, SMOC1, SMPDL3A, SNRPD1, SNRPD3, SNU13, SOCS3, SOD2, SOWAHA, SPHK1, SPIC, SPPL2B,
SPSB1, SRM, SSB, ST3GAL1, ST6GALNAC4, STRAP, SURF2, SYCN, TAF1D, TBC1D14, TCERG1, TCOF1, TFB2M, TFDP1, TFF2, TGIF1, THBD, THBS1, TIMCC, TIMM10B, TIMM23, TIMM9, TKT, TLE1, TLR6,
TMEM123, TMEM97, TMSB10, TMSB4X, TNFAIP2, TNFAIP8, TNFRSF1B, TOM1L1, TOMM5, TRNT1, TSPAN32, TSPAN4, TSR1, TUBA1B, TUBA1C, TYROBP, TYSND1, UBE2E1, UBE2G1, UBQLN2, UCK2, USP1, UTP4, VCAM1, VMA22,
VMP1, WDR55, XDH, ZBTB16, ZDHHC9, ZFP36, ZFP36L1, ZG16

Experiment: MYC ACTIVATION MOUSE GSE4356 CREEDSID GENE 750 UP
